BD-19-MD69_0.1uM
Homo sapiens, Harmonizome dataset NIBR DRUG-seq U2OS MoA Box Gene Expression Profiles

Dose=0.1uM, l-Isoleucine, CRHR1 agonist;Apoptosis Inhibitors;Branched Chain Amino Acid;Calcium Channels (Voltage-Gated) alpha2/delta Subunit Ligands targeting ACADSB, BCAT1, BCAT2, CACNA2D1, CRHR1, CACNA2D2, CACNA2D3, CACNA2D4 (Novartis, 6306)

Link: https://pubchem.ncbi.nlm.nih.gov/compound/6306
Set type: drug perturbation
Association: gene-drug perturbation associations by differential expression of gene following drug perturbation
Measurement: gene expression by RNA-seq

Increased expression (5):
COX7C, RPS28, KRT18, KRT81, CDC20

Decreased expression (5):
- BUD13 (BUD13 spliceosome associated protein)
- GTF3C3 (general transcription factor IIIC subunit 3)
- ZNF239 (zinc finger protein 239)
- DDX42 (DEAD-box helicase 42)
- ZNF48 (zinc finger protein 48)
